Organism: Homo sapiens
Source: Harmonizome dataset LINCS L1000 CMAP Signatures of Differentially Expressed Genes for Small Molecules
Set type: small molecule perturbation
Association: gene-small molecule associations by differential expression of gene following small molecule perturbation
Measurement: gene expression by L1000 assay

Increased expression (112):
- DDAH1 (dimethylarginine dimethylaminohydrolase 1)
- IGFBP5 (insulin like growth factor binding protein 5)
- SCD (stearoyl-CoA desaturase)
- IL6ST (interleukin 6 cytokine family signal transducer)
- PERP (p53 apoptosis effector related to PMP22)
- DNAJB1 (DnaJ heat shock protein family (Hsp40) member B1)
- USP14 (ubiquitin specific peptidase 14)
- CAVIN1 (caveolae associated protein 1)
- ABHD4 (abhydrolase domain containing 4, N-acyl phospholipase B)
- ATF3 (activating transcription factor 3)
- CXCL8 (C-X-C motif chemokine ligand 8)
- HSPA1A (heat shock protein family A (Hsp70) member 1A)
- SLIT2 (slit guidance ligand 2)
- COL15A1 (collagen type XV alpha 1 chain)
- PSAT1 (phosphoserine aminotransferase 1)
- GDF15 (growth differentiation factor 15)
- PPP1R15A (protein phosphatase 1 regulatory subunit 15A)
- HSPD1 (heat shock protein family D (Hsp60) member 1)
- CD163 (CD163 molecule)
- FN1 (fibronectin 1)
- FOLR1 (folate receptor alpha)
- ACBD3 (acyl-CoA binding domain containing 3)
- JUN (Jun proto-oncogene, AP-1 transcription factor subunit)
- MBNL2 (muscleblind like splicing regulator 2)
- IFRD1 (interferon related developmental regulator 1)
- TSC22D3 (TSC22 domain family member 3)
- PLPP3 (phospholipid phosphatase 3)
- DNAJA1 (DnaJ heat shock protein family (Hsp40) member A1)
- ALDH1A1 (aldehyde dehydrogenase 1 family member A1)
- DNAJB4 (DnaJ heat shock protein family (Hsp40) member B4)
- ELL2 (elongation factor for RNA polymerase II 2)
- FBLN1 (fibulin 1)
- CLIC4 (CLIC family member 4)
- TXNRD1 (thioredoxin reductase 1)
- EPS8 (EGFR pathway substrate 8, signaling adaptor)
- HSPA9 (heat shock protein family A (Hsp70) member 9)
- 1060P11.3
- DPP4 (dipeptidyl peptidase 4)
- PAWR (pro-apoptotic WT1 regulator)
- EIF5 (eukaryotic translation initiation factor 5)
- COL6A1 (collagen type VI alpha 1 chain)
- EPAS1 (endothelial PAS domain protein 1)
- TACSTD2 (tumor associated calcium signal transducer 2)
- PMAIP1 (phorbol-12-myristate-13-acetate-induced protein 1)
- SPTBN1 (spectrin beta, non-erythrocytic 1)
- STC1 (stanniocalcin 1)
- GSN (gelsolin)
- DDIT4 (DNA damage inducible transcript 4)
- GNA11 (G protein subunit alpha 11)
- BAG3 (BAG cochaperone 3)
- XIST (X inactive specific transcript)
- EGFR (epidermal growth factor receptor)
- HMOX1 (heme oxygenase 1)
- AREG (amphiregulin)
- PHACTR2 (phosphatase and actin regulator 2)
- HSPA6 (heat shock protein family A (Hsp70) member 6)
- CNN3 (calponin 3)
- GCLM (glutamate-cysteine ligase modifier subunit)
- DDIT3 (DNA damage inducible transcript 3)
- HSPA4L (heat shock protein family A (Hsp70) member 4 like)
- COL4A2 (collagen type IV alpha 2 chain)
- EMP1 (epithelial membrane protein 1)
- SERPINH1 (serpin family H member 1)
- AQP1 (aquaporin 1 (Colton blood group))
- DEPP1 (DEPP autophagy regulator 1)
- ASNS (asparagine synthetase (glutamine-hydrolyzing))
- NRP1 (neuropilin 1)
- GBP2 (guanylate binding protein 2)
- CHIC2 (cysteine rich hydrophobic domain 2)
- TRIB3 (tribbles pseudokinase 3)
- IL13RA1 (interleukin 13 receptor subunit alpha 1)
- SLC7A11 (solute carrier family 7 member 11)
- TGFBR2 (transforming growth factor beta receptor 2)
- HSP90AB1 (heat shock protein 90 alpha family class B member 1)
- HSPG2 (heparan sulfate proteoglycan 2)
- CTH (cystathionine gamma-lyase)
- SPRY1 (sprouty RTK signaling antagonist 1)
- APLP2 (amyloid beta precursor like protein 2)
- TARS1 (threonyl-tRNA synthetase 1)
- DAB2 (DAB adaptor protein 2)
- BCAT1 (branched chain amino acid transaminase 1)
- HGD (homogentisate 1,2-dioxygenase)
- NR1H2 (nuclear receptor subfamily 1 group H member 2)
- KRT13 (keratin 13)
- PDLIM1 (PDZ and LIM domain 1)
- SOX9 (SRY-box transcription factor 9)
- LOX (lysyl oxidase)
- SDC2 (syndecan 2)
- VEGFA (vascular endothelial growth factor A)
- ATF4 (activating transcription factor 4)
- OSMR (oncostatin M receptor)
- THBS1 (thrombospondin 1)
- MMP14 (matrix metallopeptidase 14)
- HSPH1 (heat shock protein family H (Hsp110) member 1)
- CD55 (CD55 molecule (Cromer blood group))
- SPRED2 (sprouty related EVH1 domain containing 2)
- CARS1 (cysteinyl-tRNA synthetase 1)
- ATP1B1 (ATPase Na+/K+ transporting subunit beta 1)
- HLA-DQA1 (major histocompatibility complex, class II, DQ alpha 1)
- YBX3 (Y-box binding protein 3)
- PTP4A1 (protein tyrosine phosphatase 4A1)
- SQSTM1 (sequestosome 1)
- FTH1 (ferritin heavy chain 1)
- DNAJB6 (DnaJ heat shock protein family (Hsp40) member B6)
- NIBAN1 (niban apoptosis regulator 1)
- RGCC (regulator of cell cycle)
- IDO1 (indoleamine 2,3-dioxygenase 1)
- GADD45A (growth arrest and DNA damage inducible alpha)
- HSP90AA1 (heat shock protein 90 alpha family class A member 1)
- ABCB1 (ATP binding cassette subfamily B member 1)
- KRT15 (keratin 15)
- MAFF (MAF bZIP transcription factor F)

Decreased expression (69):
CD37 SERPINB2 STK10 SELPLG RPA3 FABP4 FHL1 DMXL2 DDX3Y PRKCD GOLGA8B MLPH PRKCB PCYOX1L FXYD3 TNS1 EGR3 DPYSL3 WASHC4 CEBPA CYBA JCHAIN ARL6IP5 CCND2 OAS1
LYSET PLAC8 PGLS C11orf71 OXTR ZNF22 HPGD CX3CR1 RPS4Y1 SCD5 KDM5D SEMA5A GOLGA8A MAGEA3 SLC16A6 LAMP5 MAF GPRC5B ZNF185 NREP PLCB4 EIF1AY RSRP1 SORL1 ITGAE
ASAH1 ADGRG1 DGLUCY GM2A MSRB2 PTPN6 CDC20 SMAD3 DUSP6 LGALS1 ANXA6 STXBP2 CD36 ISG15 GOLGA8H BTG2 LAMC2 NDN LPL

Gene set: BRD-K88510285_B675700.cdx_U937_6.0_h_0.04_um
